Rna-Sequencing Hepg2 Treated Tgfbeta GSE139021 1
Homo sapiens, Enrichr library RNAseq Automatic GEO Signatures Human

Study: GSE139021
Set type: genes differentially expressed between conditions of a GEO RNA-seq study

Up-regulated or higher (250):
ABCA10, ABCA5, ABHD6, ABTB2, ABTB3, ACOX1, ACOX3, ACVR1, ADAMTS6, ADCY7, ADGRG1, AGO2, ANGPTL2, ARHGEF18, B4GALT1, BCAR1, BCAR3, BCL3, BHLHE40, BMF, BMPR2, CARD10, CASTOR3P, CCDC68, CCND1,
CDC42EP4, CDC42SE1, CDKL5, CDON, CHST15, CHST3, CLDN4, CMIP, COL4A2, CORO2A, CPLX2, CRIP2, CRYAA, CSPP1, CTDSP2, CUEDC1, CXXC5, CYP19A1, CYP24A1, CYP2S1, DACT2, DDR1, DENND10, DENND11, DLL4,
DMTN, DNAH17, DNMT3B, DSC2, ECEL1P2, EDN1, EFNA2, ELF3, ENAH, ENC1, ERBB2, ERRFI1, EVPL, FGFRL1, FHIP2B, FNDC5, FRMD8, FST, FSTL3, FURIN, FZD5, GADD45B, GLIS2, GPR157, GRAMD1A,
GRB10, GRIN2D, GSE1, GTF2IP4, HES4, HIP1R, HOXA5, HOXC12, HR, IFFO2, IFNGR1, IHH, IL4R, INAVA, INHBC, INHBE, JAK1, JDP2, JUNB, KANK2, KCNJ10, KIAA0040, KIAA1671, KLF10, KLF7,
KSR1, LCOR, LDLRAD4, LFNG, LGR5, LMCD1, LOXL4, LYL1, MAFB, MAGI3, MAPK14, MARCHF3, MARK4, MDFI, MISP, MIXL1, MRAS, MRTFA, MSL1, MTSS1, NCF2, NCOR2, NIBAN2, NINJ1, NKD1,
NODAL, NPIPA1, NRP2, NTAN1, NUAK1, NUAK2, NUPR1, NXPH3, ODAD1, OR7E14P, P2RY2, PANX1, PCDH1, PCED1B, PDE9A, PDGFA, PDGFB, PFKFB3, PGM2L1, PHETA1, PHYHIP, PIM1, PLEC, PLEKHA2, PLEKHA7,
PLEKHG2, PLEKHM3, PLXNA2, PMEPA1, PNMA1, PPFIBP2, PPP1R13B, PPP1R13L, PPP2R1B, PRR15, PTPN12, RABGEF1, RAP1GAP, RARA, RASD1, RELL1, RGL1, RHOB, RIPOR1, RIPOR3, RND1, RNF168, RNF38, ROCK1P1, RRAD,
S1PR5, SCHIP1, SDC4, SEC14L1, SEMA3G, SEMA4B, SEMA7A, SERPINE1, SERTAD3, SGK1, SGMS1, SHROOM4, SIRPA, SKI, SKIL, SLC25A45, SLC29A3, SLC2A14, SLC2A3, SMAD3, SMAD6, SMAD7, SMOX, SMTN, SMURF2,
SNX30, SNX33, SOCS3, SOWAHB, SPACA6, SPECC1, SPIRE1, SPIRE2, SPRING1, SPSB1, ST3GAL2, STBD1, SUSD6, SYNPO, TAF4, TAFA5, TBX4, TCF7, TGFB1, TGFBR1, TGIF1, THBS1, TINAGL1, TMBIM1, TMC7,
TMEM37, TMEM51, TNFAIP2, TNFRSF12A, TNS1, TNS2, TRIM47, TRIP10, TRPV4, TUBB1, TUFT1, UGP2, ULK1, WBP1L, WNT11, WNT5B, ZC3H12A, ZFP36, ZFP36L1, ZMIZ1, ZNF48, ZNF486, ZNF597, ZNF827, ZXDB

Down-regulated or lower (250):
CDKL4 ALDH1B1 RP11-61N20.3 PLD6 G6PC1 EVA1A FAM171A1 CNKSR3 BCL6 TNPO2 CILK1 PKDCC TWNK SOX9 SURF6 HOXD1 AIMP1 PLXNC1 GRAMD2B FAM86B1 VAV3 FOXN2 IL12A LGR4 PDZD8
SCML2 PTP4A1 XBP1 SMLR1 MBLAC2 ZC3H12D POLB FAM86JP PWP2 GAPDHS KIAA1217 RIOK1 TMEM106A ADAT2 NRP1 NT5DC3 C19orf44 WDR43 ZHX3 TBC1D24 SLC25A19 RIOX2 SOX5 PLPPR1 PIK3R1
GLUL VEGFA RFX5 RP1-152L7.5 NOP16 TNFSF4 RRS1 FYCO1 SLC25A30 RBM47 TOMM70 POLR1C MYO10 RNF43 ANGPTL8 SLC38A11 SALL1 KLHL8 DUSP10 GS1-21A4.2 ABCG5 FAM169A UGT2B27P COBLL1 AIRIM
ELL2 CCT8P1 SLC22A9 NFIA WDCP PLEKHG3 ZNF343 PLS1 AREG CRYBG1 MGAT5 VSNL1 PPM1K CITED2 FAM8A1 FAM13A C9orf152 ST6GALNAC6 ELOA FMO5 ZNF556 SULT2A1 LIFR TEX56P AMPD2
SPATA13 BYSL FSAF1 SLC1A2 TMPRSS2 PDP2 RNF144B NR2F1 ZNF517 LYAR TGFBR3 SLC25A33 CLUHP3 POLR3G SNTB1 RP11-45M22.4 ARHGAP18 KLF15 ZNF331 TFAP4 KIZ PPARGC1A RGMB TOX3 BATF2
PCYT1B MARCKS RUMY1 CAVIN2 FLVCR2 BTN3A1 NOB1 GTPBP10 SCN1A HHEX PPAN HS3ST3B1 KYNU TACC1 SH3BGRL2 KCNN1 NCEH1 TAB3 ALKBH2 HLF NEDD4L H4C14 RHOBTB1 WDR3 PLCXD1
USP2 GEMIN5 LRIG1 ATP8B1 USP36 ZNF700 THPO DEPDC7 PET117 TTC21B DDI2 NOP2 C1orf116 AVPI1 SINHCAF MYC SEMA4G SLC19A2 KLB POLR1B GFI1 TRIM71 MRPS31P5 LBHD1 ANKS4B
C4BPB COA7 STEAP2 ABCG2 CLCN5 MBL2 CDK19 FRY PHLDA1 SCML1 PRKAB2 SH3RF2 DAB2 SLC25A36 MAOA STEAP1 NADK2 PPM1H CDK6 SLC67A2 ANGPTL3 NBPF1 NFIL3 CCDC88C STXBP4
GDNF TNFRSF21 MTMR4 DUSP6 KBTBD6 TOMM40L SYBU ZNF385B CLDN1 SHROOM1 RIMOC1 MARS2 ZBTB45P1 TRMT61A LEAP2 TEF TRIM15 ATP5MF-PTCD1 IGFBP1 AP1S3 SLC17A2 ROBO1 LRRC8B UTP25 C1GALT1
P2RY11 HSD17B2 ABCC2 AC240274.1 DFFB PPARGC1B CPHL1P SERPINA10 PRRG1 SPTLC3 TNFSF10 SMAP2 TGFBR2 OAS1 PHYHIPL TRIM24 UTP15 PCK1 KLHL14 ADH4 AC093642.5 DLEU1 PDXP RAPGEF5 SLC7A2
